CEPT1
Homo sapiens, Harmonizome dataset CM4AI KOLF21J CRISPRi Gene Perturbation Atlas

choline/ethanolamine phosphotransferase 1. Cholinephosphotransferase catalyses the final step in the synthesis of phosphatidylcholine by the transfer of phosphocholine from CDP-choline to diacylglycerol. The synthesis of phosphatidylethanolamine by ethanolaminephosphotransferase occurs using an analogous reaction. This gene codes for a choline/ethanolaminephosphotransferase. The protein can synthesize either choline- or ethanolamine- containing phospholipids. Two alternatively spliced transcripts encoding the same isoform have been identified. [provided by RefSeq, Jul 2008] (NCBI Entrez Gene Database, 10390)

Set type: gene perturbation
Association: gene-gene perturbation associations by differential expression of gene A following perturbation of gene B
Measurement: gene expression by RNA-seq

Increased expression (286):
ERAS RUNDC3B UPB1 MYBPC1 MYBPC3 SH2D5 GSTM5 LRRC55 PAX2 SLC16A8 NPSR1 LRG1 TNC LYST PON1 DNASE1L2 SLC22A14 C7orf78 LHCGR SIX3 TMPRSS11D HLX C19orf73 PDE6G TNFRSF13C
WDR87 SLC46A2 JUNB ASB14 TLX2 LRRC63 PTK6 GRIN2C ADH6 PTGS2 CLCN1 VCX ITGB1BP2 DPYSL4 SP6 MYL7 NMUR2 S100A5 SPDYE11 PARP10 CC2D2B GPR20 C19orf38 LYNX1 SERF1A
C11orf87 CA4 ANKS6 USP50 ZSCAN22 C2orf80 ARRDC2 ZNF804B CIROZ FKBP2 GPR35 UNC5CL BCAN FMO2 FOXN4 PDF LMNTD2 ABCC12 KLB ASB5 ACTL6B AVPR1A ELFN1 CBLIF LOC114841035
SPEGNB IRF2-DT SMIM31 CFAP73 CPHXL TMEM273 MPIG6B VXN CFAP141 PLPP4 CFAP119 FCMR XKR3 NPNT CATSPERD CBLN3 CALCA C3orf80 PRRG3 AKR1D1 NXPE1 NKX2-5 PCDHA6 TMEM229A IZUMO4
SCRT1 OR2A12 CCDC92 OR52E5 VSIG1 SLC22A8 COX8C SHC4 PTH HSDL2 ADPRH GTSF1 GJD3 SPDYC MYOT MICAL2 LIMS2 OR56A4 RAD51AP2 SHISA8 HSD17B13 MAMDC4 NOX1 ZNF540 WFDC6
WFDC1 GOLGA6A OAZ3 PLAT ERICH6 TMIGD3 IER5L VMAC COL11A2 APOH VAX2 TFAP2B DACT3 AKR1B15 SRRM5 MR1 C11orf16 CBX8 IRGM NT5C1B AOAH GPR146 WNT4 TTC29 EVI2A
FCER1G GOLGA8K GOLGA8R CCDC175 GCNT3 MXRA5 SPEF2 PCDHGA4 IFNL4 HCLS1 TMPRSS3 CCL19 NRIP2 SLC22A24 KLK14 PCDHA13 NTF4 HLA-DOB DMRTB1 ZPLD1 CYGB CD8B PPP1R3D SPINT4 CHTF8
IFI27 NLRP8 FOXO4 NRG4 HTR4 GREM2 GLRA1 OR51I2 AHSG FGF4 ADAM20 GPR78 IL17D SLC10A4 COL12A1 WFDC10B TCN1 RAB1B RIN3 MUC19 PRKD2 TXNDC17 CFAP91 EFNB1 TCL1A
ADSS1 GNB3 PYM1 COP1 RCE1 HFM1 HINT1 RDH16 NQO1 PIK3IP1 ANP32B SCN9A ZNF211 RAB11FIP1 ZBTB49 MSL2 ZC3H7B TMEM165 MAU2 PRKCB PAXBP1 GTPBP3 FAU AP1S1 PHLDA3
DBN1 MORC3 ARMC10 MARCHF1 MBOAT2 NDUFAF4 RFC4 LYSMD4 MED6 RGPD8 PDE3A ERC1 OTUD7B ZFAND1 PTPRK RPL24 SOCS7 MSN SLC35A2 CSNK1G1 SLC25A4 SFMBT2 GRK2 CELF2 GOPC
TMEM265 LENG9 APC2 ZNF319 TDRD5 AHRR CCDC62 ZNF527 MRPL3 POLE2 FAM171A2 MMD PTPN2 XIAP ARHGEF5 ZBTB20 ZSCAN23 GIT2 RAD51D ZNF263 LAMC3 SLC2A10 ATF2 FMN2 USP15
RPL38 RPL37A UNC13B PGS1 CHCHD2 PRPSAP2 SORL1 CTSA FGF13 FAM193B RAD9A

Decreased expression (127):
SLC27A3, LEMD2, NOP9, SNCB, RNF122, ERCC6, PPP1R12B, DOHH, PROX1, TIRAP, NPR2, PARP9, ASPN, SACM1L, MX1, KLK8, IQSEC3, ACTG2, SLC16A11, GRM2, CCDC63, CORT, LXN, PTH2, MYO1H,
SCARA5, USP28, EQTN, TRMO, FMO5, RDH5, AP1G2, SMTNL1, SAMD14, OPLAH, SLC10A1, LEF1, GGACT, CXCL14, CATSPER4, ASB2, OR2A7, ZNF585B, POU2AF3, PCED1A, RASL11A, AGER, LOXHD1, GLB1L2, ARHGAP40,
MAOB, ARHGEF37, GLTP, P2RY12, DRD4, MAP1A, CLEC4G, KCTD4, PDE11A, TIMP4, ANGPTL4, CAND2, SPR, MLLT11, ZNF407, HEYL, CHST4, DNAI1, KCTD5, ARSG, CRYBG3, ETV3, RCC1L, ZNF737, HOOK3,
C19orf81, PAK4, GBA1, PIP5KL1, PCSK1N, ZC3H11C, RIPK4, TRIM46, SLC4A2, MAFB, ZBTB26, ATF5, PIGB, ELOVL1, KLHL4, ARHGAP18, PEPD, TPD52L2, EIF1AD, NUDT8, GZF1, ZNF341, TNRC6A, CNPPD1, BAIAP2L1,
BAG5, ALDH1A3, SEPTIN4, ZNF610, PSENEN, CC2D1A, REXO5, PLXNB2, PRNP, TP53BP1, SLIRP, HYI, CCDC69, GEMIN5, EIF5, HDDC3, ANXA4, AARS2, TMEM129, NPRL2, POT1, THAP2, SLC16A4, ZNF507, PLPP1,
TMEM45A, MYH11
